Organism: Homo sapiens
Source: Enrichr library LINCS L1000 Chem Pert
Set type: genes differentially expressed after treatment with a drug or compound
Resource: https://clue.io/

Up-regulated or higher (28):
- HPGD (15-hydroxyprostaglandin dehydrogenase)
- IFI27 (interferon alpha inducible protein 27)
- DDIT4 (DNA damage inducible transcript 4)
- TNS1 (tensin 1)
- PTCH1 (patched 1)
- MT1HL1 (metallothionein 1H like 1)
- MSX1 (msh homeobox 1)
- MT1H (metallothionein 1H)
- CDKN1A (cyclin dependent kinase inhibitor 1A)
- MDK (midkine)
- KLHL21 (kelch like family member 21)
- NT5E (5'-nucleotidase ecto)
- PMEPA1 (prostate transmembrane protein, androgen induced 1)
- TFPI (tissue factor pathway inhibitor)
- AFF1 (ALF transcription elongation factor 1)
- EDN3 (endothelin 3)
- COQ8A (coenzyme Q8A)
- LSR (lipolysis stimulated lipoprotein receptor)
- RALGDS (ral guanine nucleotide dissociation stimulator)
- STX1A (syntaxin 1A)
- IRS1 (insulin receptor substrate 1)
- HBP1 (HMG-box transcription factor 1)
- HERPUD1 (homocysteine inducible ER protein with ubiquitin like domain 1)
- FXYD5 (FXYD domain containing ion transport regulator 5)
- MT1F (metallothionein 1F)
- GDF15 (growth differentiation factor 15)
- BHLHE40 (basic helix-loop-helix family member e40)
- TXNIP (thioredoxin interacting protein)

Down-regulated or lower (29):
- ADO (2-aminoethanethiol dioxygenase)
- ALOX5 (arachidonate 5-lipoxygenase)
- BBOX1 (gamma-butyrobetaine hydroxylase 1)
- CD24 (CD24 molecule)
- CDC25A (cell division cycle 25A)
- CYP1B1 (cytochrome P450 family 1 subfamily B member 1)
- FGFR3 (fibroblast growth factor receptor 3)
- GATM (glycine amidinotransferase)
- GJA1 (gap junction protein alpha 1)
- HACD1 (3-hydroxyacyl-CoA dehydratase 1)
- HES1 (hes family bHLH transcription factor 1)
- HMGN3 (high mobility group nucleosomal binding domain 3)
- KPNA2 (karyopherin subunit alpha 2)
- LCN2 (lipocalin 2)
- LTF (lactotransferrin)
- MAP7 (microtubule associated protein 7)
- MN1 (MN1 proto-oncogene, transcriptional regulator)
- PDLIM3 (PDZ and LIM domain 3)
- PEG10 (paternally expressed 10)
- POSTN (periostin)
- PPP1R3C (protein phosphatase 1 regulatory subunit 3C)
- PTGS2 (prostaglandin-endoperoxide synthase 2)
- RRS1 (regulator of ribosome synthesis 1)
- RTN2 (reticulon 2)
- S100A8 (S100 calcium binding protein A8)
- TFRC (transferrin receptor)
- TIPARP (TCDD inducible poly(ADP-ribose) polymerase)
- TMEM176B (transmembrane protein 176B)
- VAV3 (vav guanine nucleotide exchange factor 3)

Set: LJP006 MDAMB231 3H-PI-103-10
